Gene set: Trimetrexate_SW 1088
Species: Homo sapiens
Database: Harmonizome dataset Tahoe Therapeutics Tahoe 100M Perturbation Atlas
Description: Trimetrexate perturbation in SW 1088 cell line (Tahoe Therapeutics)
Set type: drug perturbation
Association: gene-drug perturbation associations by differential expression of gene following drug perturbation
Measurement: gene expression by RNA-seq

Increased expression (100):
- IGFBP3 (insulin like growth factor binding protein 3)
- SEPTIN7 (septin 7)
- POTEF (POTE ankyrin domain family member F)
- HSP90AA1 (heat shock protein 90 alpha family class A member 1)
- KYNU (kynureninase)
- CXCL8 (C-X-C motif chemokine ligand 8)
- TRIO (trio Rho guanine nucleotide exchange factor)
- HSP90AB1 (heat shock protein 90 alpha family class B member 1)
- PHLDA1 (pleckstrin homology like domain family A member 1)
- PLOD2 (procollagen-lysine,2-oxoglutarate 5-dioxygenase 2)
- AKAP9 (A-kinase anchoring protein 9)
- ABL2 (ABL proto-oncogene 2, non-receptor tyrosine kinase)
- CDK6 (cyclin dependent kinase 6)
- WWOX (WW domain containing oxidoreductase)
- GLIS3 (GLIS family zinc finger 3)
- KTN1 (kinectin 1)
- ZSWIM6 (zinc finger SWIM-type containing 6)
- SPARC (secreted protein acidic and cysteine rich)
- CRIM1 (cysteine rich transmembrane BMP regulator 1)
- FTH1 (ferritin heavy chain 1)
- FAM13A (family with sequence similarity 13 member A)
- IGFBP5 (insulin like growth factor binding protein 5)
- ITGA2 (integrin subunit alpha 2)
- IGF2BP2 (insulin like growth factor 2 mRNA binding protein 2)
- UGGT2 (UDP-glucose glycoprotein glucosyltransferase 2)
- TGFB2 (transforming growth factor beta 2)
- AHR (aryl hydrocarbon receptor)
- RICTOR (RPTOR independent companion of MTOR complex 2)
- RAP1B (RAP1B, member of RAS oncogene family)
- EIF4G3 (eukaryotic translation initiation factor 4 gamma 3)
- ENO1 (enolase 1)
- RPS14 (ribosomal protein S14)
- ASAP1 (ArfGAP with SH3 domain, ankyrin repeat and PH domain 1)
- RPS12 (ribosomal protein S12)
- CBX3 (chromobox 3)
- FER (FER tyrosine kinase)
- XRCC5 (X-ray repair cross complementing 5)
- MAP3K20 (mitogen-activated protein kinase kinase kinase 20)
- CALM1 (calmodulin 1)
- DIAPH1 (diaphanous related formin 1)
- CSNK1A1 (casein kinase 1 alpha 1)
- RPS6 (ribosomal protein S6)
- EXT1 (exostosin glycosyltransferase 1)
- HSPD1 (heat shock protein family D (Hsp60) member 1)
- YWHAZ (tyrosine 3-monooxygenase/tryptophan 5-monooxygenase activation protein zeta)
- ANXA1 (annexin A1)
- FOXP1 (forkhead box P1)
- UGCG (UDP-glucose ceramide glucosyltransferase)
- SLC38A2 (solute carrier family 38 member 2)
- TNS3 (tensin 3)
- ROCK1 (Rho associated coiled-coil containing protein kinase 1)
- EIF4G1 (eukaryotic translation initiation factor 4 gamma 1)
- EEF2 (eukaryotic translation elongation factor 2)
- NF1 (neurofibromin 1)
- SPIDR (scaffold protein involved in DNA repair)
- RBM25 (RNA binding motif protein 25)
- ABLIM3 (actin binding LIM protein family member 3)
- VPS13A (vacuolar protein sorting 13 homolog A)
- ZFP36L1 (ZFP36 like 1 zinc finger CCCH-type)
- UBR3 (ubiquitin protein ligase E3 component n-recognin 3)
- EIF3B (eukaryotic translation initiation factor 3 subunit B)
- NBEAL1 (neurobeachin like 1)
- ERBIN (erbb2 interacting protein)
- STC2 (stanniocalcin 2)
- TXNIP (thioredoxin interacting protein)
- LARS1 (leucyl-tRNA synthetase 1)
- UBAP1 (ubiquitin associated protein 1)
- P4HB (prolyl 4-hydroxylase subunit beta)
- RUNX1 (RUNX family transcription factor 1)
- SERBP1 (SERPINE1 mRNA binding protein 1)
- RBMS3 (RNA binding motif single stranded interacting protein 3)
- FTO (FTO alpha-ketoglutarate dependent dioxygenase)
- SEPTIN9 (septin 9)
- SCARB2 (scavenger receptor class B member 2)
- HNRNPDL (heterogeneous nuclear ribonucleoprotein D like)
- ZBTB38 (zinc finger and BTB domain containing 38)
- TEAD1 (TEA domain transcription factor 1)
- P4HA1 (prolyl 4-hydroxylase subunit alpha 1)
- AOPEP (aminopeptidase O (putative))
- NFE2L1 (NFE2 like bZIP transcription factor 1)
- ASH1L (ASH1 like histone lysine methyltransferase)
- TBC1D5 (TBC1 domain family member 5)
- HMMR (hyaluronan mediated motility receptor)
- MKI67 (marker of proliferation Ki-67)
- CAPZB (capping actin protein of muscle Z-line subunit beta)
- PCBP2 (poly(rC) binding protein 2)
- SEC24B (SEC24 homolog B, COPII component)
- PRRC2C (proline rich coiled-coil 2C)
- RPS17 (ribosomal protein S17)
- TOP2A (DNA topoisomerase II alpha)
- INTS6 (integrator complex subunit 6)
- JMJD1C (jumonji domain containing 1C)
- PTPRM (protein tyrosine phosphatase receptor type M)
- VMP1 (vacuole membrane protein 1)
- SPTY2D1 (SPT2 chromatin protein domain containing 1)
- TMEM14B (transmembrane protein 14B)
- SRRM2 (serine/arginine repetitive matrix 2)
- MKLN1 (muskelin 1)
- TBC1D8 (TBC1 domain family member 8)
- SEC31A (SEC31 homolog A, COPII component)

Decreased expression (100):
- COL6A3 (collagen type VI alpha 3 chain)
- FN1 (fibronectin 1)
- AHNAK (AHNAK nucleoprotein)
- HSPA5 (heat shock protein family A (Hsp70) member 5)
- SDC4 (syndecan 4)
- HLA-B (major histocompatibility complex, class I, B)
- MT2A (metallothionein 2A)
- LOX (lysyl oxidase)
- PSD3 (pleckstrin and Sec7 domain containing 3)
- HOOK2 (hook microtubule tethering protein 2)
- COL6A2 (collagen type VI alpha 2 chain)
- NAMPT (nicotinamide phosphoribosyltransferase)
- PTPN12 (protein tyrosine phosphatase non-receptor type 12)
- CALU (calumenin)
- ITPR1 (inositol 1,4,5-trisphosphate receptor type 1)
- KCNMA1 (potassium calcium-activated channel subfamily M alpha 1)
- ITGB1 (integrin subunit beta 1)
- COL6A1 (collagen type VI alpha 1 chain)
- ITGA3 (integrin subunit alpha 3)
- DKK3 (dickkopf Wnt signaling pathway inhibitor 3)
- PJA2 (praja ring finger ubiquitin ligase 2)
- MT1X (metallothionein 1X)
- F3 (coagulation factor III, tissue factor)
- MARCHF6 (membrane associated ring-CH-type finger 6)
- STC1 (stanniocalcin 1)
- NRXN3 (neurexin 3)
- COL5A1 (collagen type V alpha 1 chain)
- SEMA5A (semaphorin 5A)
- SETD5 (SET domain containing 5)
- COL1A2 (collagen type I alpha 2 chain)
- PRSS23 (serine protease 23)
- LIMS1 (LIM zinc finger domain containing 1)
- HLA-C (major histocompatibility complex, class I, C)
- ERO1A (endoplasmic reticulum oxidoreductase 1 alpha)
- ARL6IP1 (ARL6 interacting reticulophagy regulator 1)
- P4HA2 (prolyl 4-hydroxylase subunit alpha 2)
- SPOCK1 (SPARC (osteonectin), cwcv and kazal like domains proteoglycan 1)
- HDLBP (high density lipoprotein binding protein)
- EGFR (epidermal growth factor receptor)
- CALR (calreticulin)
- CDH13 (cadherin 13)
- ZMYND8 (zinc finger MYND-type containing 8)
- WSB1 (WD repeat and SOCS box containing 1)
- FBXO11 (F-box protein 11)
- ANKIB1 (ankyrin repeat and IBR domain containing 1)
- HSP90B1 (heat shock protein 90 beta family member 1)
- TGFBI (transforming growth factor beta induced)
- PDIA4 (protein disulfide isomerase family A member 4)
- BBS9 (Bardet-Biedl syndrome 9)
- PYGL (glycogen phosphorylase L)
- RAI14 (retinoic acid induced 14)
- COL4A2 (collagen type IV alpha 2 chain)
- SEC24D (SEC24 homolog D, COPII component)
- LPP (LIM domain containing preferred translocation partner in lipoma)
- GAPDH (glyceraldehyde-3-phosphate dehydrogenase)
- TFG (trafficking from ER to golgi regulator)
- HMGA2 (high mobility group AT-hook 2)
- CD59 (CD59 molecule (CD59 blood group))
- SERPINE1 (serpin family E member 1)
- ELL2 (elongation factor for RNA polymerase II 2)
- RBM33 (RNA binding motif protein 33)
- GARS1 (glycyl-tRNA synthetase 1)
- SEC63 (SEC63 protein translocation regulator)
- LOXL2 (lysyl oxidase like 2)
- SOD2 (superoxide dismutase 2)
- PDE10A (phosphodiesterase 10A)
- CADM1 (cell adhesion molecule 1)
- MARCHF7 (membrane associated ring-CH-type finger 7)
- HPCAL1 (hippocalcin like 1)
- SLC4A7 (solute carrier family 4 member 7)
- GOLGA4 (golgin A4)
- AFF4 (ALF transcription elongation factor 4)
- PATJ (PATJ crumbs cell polarity complex component)
- PTMA (prothymosin alpha)
- ADAMTS6 (ADAM metallopeptidase with thrombospondin type 1 motif 6)
- APP (amyloid beta precursor protein)
- SLC25A37 (solute carrier family 25 member 37)
- NUMB (NUMB endocytic adaptor protein)
- CD109 (CD109 molecule)
- CREB3L2 (cAMP responsive element binding protein 3 like 2)
- ARF1 (ARF GTPase 1)
- CLMP (CXADR like cell adhesion molecule)
- TPST1 (tyrosylprotein sulfotransferase 1)
- GFPT2 (glutamine--fructose-6-phosphate transaminase 2)
- BDP1 (BDP1 general transcription factor IIIB subunit)
- SFTPA2 (surfactant protein A2)
- DOCK7 (dedicator of cytokinesis 7)
- ITGBL1 (integrin subunit beta like 1)
- CLIC4 (CLIC family member 4)
- SF3B1 (splicing factor 3b subunit 1)
- ANKHD1 (ankyrin repeat and KH domain containing 1)
- PPP1CB (protein phosphatase 1 catalytic subunit beta)
- APBB2 (amyloid beta precursor protein binding family B member 2)
- KAZN (kazrin, periplakin interacting protein)
- SCD (stearoyl-CoA desaturase)
- BMERB1 (bMERB domain containing 1)
- RALY (RALY heterogeneous nuclear ribonucleoprotein)
- JAK1 (Janus kinase 1)
- DNAJC3 (DnaJ heat shock protein family (Hsp40) member C3)
- H3-3B (H3.3 histone B)
